Organism: Homo sapiens
Source: Enrichr library Old CMAP
Set type: genes differentially expressed after treatment with a drug or compound
Resource: http://www.broadinstitute.org/cmap/

Up-regulated or higher (100):
- ABCA2 (ATP binding cassette subfamily A member 2)
- ABCD4 (ATP binding cassette subfamily D member 4)
- ACVR1B (activin A receptor type 1B)
- ADRA1A (adrenoceptor alpha 1A)
- AKAP8L (A-kinase anchoring protein 8 like)
- AP4E1 (adaptor related protein complex 4 subunit epsilon 1)
- ASCL1 (achaete-scute family bHLH transcription factor 1)
- ATP2B3 (ATPase plasma membrane Ca2+ transporting 3)
- BAGE (B melanoma antigen)
- C8orf44 (chromosome 8 putative open reading frame 44)
- CA1 (carbonic anhydrase 1)
- CDC14B (cell division cycle 14B)
- CDK10 (cyclin dependent kinase 10)
- CEACAM3 (CEA cell adhesion molecule 3)
- CEACAM6 (CEA cell adhesion molecule 6)
- CFH (complement factor H)
- CHI3L1 (chitinase 3 like 1)
- CHRNA10 (cholinergic receptor nicotinic alpha 10 subunit)
- CHRNB2 (cholinergic receptor nicotinic beta 2 subunit)
- CIB2 (calcium and integrin binding family member 2)
- COL3A1 (collagen type III alpha 1 chain)
- DAPK2 (death associated protein kinase 2)
- DGCR8 (DGCR8 microprocessor complex subunit)
- DRD2 (dopamine receptor D2)
- EFEMP2 (EGF-like fibulin extracellular matrix protein 2)
- EFNB3 (ephrin B3)
- ELOA2 (elongin A2)
- ESR2 (estrogen receptor 2)
- F2RL2 (coagulation factor II thrombin receptor like 2)
- FAXDC2 (fatty acid hydroxylase domain containing 2)
- FN1 (fibronectin 1)
- FRMD4A (FERM domain containing 4A)
- FRS2 (fibroblast growth factor receptor substrate 2)
- GLRA3 (glycine receptor alpha 3)
- GPX7 (glutathione peroxidase 7)
- GRK2 (G protein-coupled receptor kinase 2)
- H2AC16 (H2A clustered histone 16)
- HHAT (hedgehog acyltransferase)
- HLF (HLF transcription factor, PAR bZIP family member)
- HPX (hemopexin)
- HTR1B (5-hydroxytryptamine receptor 1B)
- IL1R1 (interleukin 1 receptor type 1)
- IPCEF1 (interaction protein for cytohesin exchange factors 1)
- IQCK (IQ motif containing K)
- JHY (junctional cadherin complex regulator)
- KIF13A (kinesin family member 13A)
- KLF12 (KLF transcription factor 12)
- KRT34 (keratin 34)
- LAMA2 (laminin subunit alpha 2)
- LOC257152
- LOX (lysyl oxidase)
- LRRC15 (leucine rich repeat containing 15)
- MLLT3 (MLLT3 super elongation complex subunit)
- MMP3 (matrix metallopeptidase 3)
- MORN1 (MORN repeat containing 1)
- MST1 (macrophage stimulating 1)
- NAB1 (NGFI-A binding protein 1)
- NPHS2 (NPHS2 stomatin family member, podocin)
- NR2F6 (nuclear receptor subfamily 2 group F member 6)
- NR4A2 (nuclear receptor subfamily 4 group A member 2)
- NRF1 (nuclear respiratory factor 1)
- NXF2 (nuclear RNA export factor 2)
- PDLIM5 (PDZ and LIM domain 5)
- PIAS4 (protein inhibitor of activated STAT 4)
- PLCH1 (phospholipase C eta 1)
- PLCL2 (phospholipase C like 2)
- PPARA (peroxisome proliferator activated receptor alpha)
- PPP2R2B (protein phosphatase 2 regulatory subunit Bbeta)
- PRKCA (protein kinase C alpha)
- RAB26 (RAB26, member RAS oncogene family)
- RAB36 (RAB36, member RAS oncogene family)
- RAP2B (RAP2B, member of RAS oncogene family)
- RCE1 (Ras converting CAAX endopeptidase 1)
- RPL35A (ribosomal protein L35a)
- RUNX1 (RUNX family transcription factor 1)
- SCD (stearoyl-CoA desaturase)
- SCGB1A1 (secretoglobin family 1A member 1)
- SLC16A5 (solute carrier family 16 member 5)
- SLC20A2 (solute carrier family 20 member 2)
- SLC48A1 (solute carrier family 48 member 1)
- SOCS3 (suppressor of cytokine signaling 3)
- SPATA2L (spermatogenesis associated 2 like)
- SPON1 (spondin 1)
- SRSF1 (serine and arginine rich splicing factor 1)
- STON1 (stonin 1)
- SULF1 (sulfatase 1)
- TAS2R16 (taste 2 receptor member 16)
- TBC1D2B (TBC1 domain family member 2B)
- TENM1 (teneurin transmembrane protein 1)
- TLE4 (TLE family member 4, transcriptional corepressor)
- TMT1A (thiol methyltransferase 1A)
- TNFSF18 (TNF superfamily member 18)
- VHL (von Hippel-Lindau tumor suppressor)
- VWA5A (von Willebrand factor A domain containing 5A)
- ZBTB20 (zinc finger and BTB domain containing 20)
- ZBTB7B (zinc finger and BTB domain containing 7B)
- ZMYM5 (zinc finger MYM-type containing 5)
- ZNF268 (zinc finger protein 268)
- ZNF507 (zinc finger protein 507)
- ZXDB (zinc finger X-linked duplicated B)

Down-regulated or lower (100):
- PAIP2B (poly(A) binding protein interacting protein 2B)
- IFIT3 (interferon induced protein with tetratricopeptide repeats 3)
- ATG2B (autophagy related 2B)
- NHEJ1 (non-homologous end joining factor 1)
- H1-6 (H1.6 linker histone, cluster member)
- SELL (selectin L)
- FBXO2 (F-box protein 2)
- PRO2964
- C3orf36 (chromosome 3 putative open reading frame 36)
- MVP (major vault protein)
- PRDM14 (PR/SET domain 14)
- TINAGL1 (tubulointerstitial nephritis antigen like 1)
- RNF126P1 (ring finger protein 126 pseudogene 1)
- RIMBP2 (RIMS binding protein 2)
- HSPA1L (heat shock protein family A (Hsp70) member 1 like)
- NSUN6 (NOP2/Sun RNA methyltransferase 6)
- NBEAL2 (neurobeachin like 2)
- SLC25A21 (solute carrier family 25 member 21)
- FAAP24 (FA core complex associated protein 24)
- FBXL7 (F-box and leucine rich repeat protein 7)
- AFF4 (ALF transcription elongation factor 4)
- EPHB6 (EPH receptor B6)
- H3C7 (H3 clustered histone 7)
- CLTCL1 (clathrin heavy chain like 1)
- ARRB2 (arrestin beta 2)
- KLF13 (KLF transcription factor 13)
- S1PR1 (sphingosine-1-phosphate receptor 1)
- CSRP3 (cysteine and glycine rich protein 3)
- RAPGEFL1 (Rap guanine nucleotide exchange factor like 1)
- IL12RB1 (interleukin 12 receptor subunit beta 1)
- TEP1 (telomerase associated protein 1)
- CNN1 (calponin 1)
- NAA80 (N-alpha-acetyltransferase 80, NatH catalytic subunit)
- PLAG1 (PLAG1 zinc finger)
- IRF2BP1 (interferon regulatory factor 2 binding protein 1)
- IDI2-AS1 (IDI2 antisense RNA 1)
- GMPR (guanosine monophosphate reductase)
- KANSL1L (KAT8 regulatory NSL complex subunit 1 like)
- LOC202181
- MYO1F (myosin IF)
- CDK6 (cyclin dependent kinase 6)
- ZNF225 (zinc finger protein 225)
- ST8SIA5 (ST8 alpha-N-acetyl-neuraminide alpha-2,8-sialyltransferase 5)
- NOTCH4 (notch receptor 4)
- CYB5R2 (cytochrome b5 reductase 2)
- RAB3IL1 (RAB3A interacting protein like 1)
- LOC282997
- BDNF (brain derived neurotrophic factor)
- MYOZ3 (myozenin 3)
- RSPH14 (radial spoke head 14 homolog)
- ARHGEF16 (Rho guanine nucleotide exchange factor 16)
- ABCA3 (ATP binding cassette subfamily A member 3)
- ALDH2 (aldehyde dehydrogenase 2 family member)
- TSPAN2 (tetraspanin 2)
- EBF2 (EBF transcription factor 2)
- SLC25A28 (solute carrier family 25 member 28)
- CORO1A (coronin 1A)
- FAABTP (fatty acid amide binding transmembrane protein)
- PRB3 (proline rich protein BstNI subfamily 3)
- AFAP1 (actin filament associated protein 1)
- RAPSN (receptor associated protein of the synapse)
- STEAP4 (STEAP4 metalloreductase)
- RUNDC3B (RUN domain containing 3B)
- KANSL3 (KAT8 regulatory NSL complex subunit 3)
- MGP (matrix Gla protein)
- GSTA3 (glutathione S-transferase alpha 3)
- OTOF (otoferlin)
- AGBL3 (AGBL carboxypeptidase 3)
- ANXA10 (annexin A10)
- LPAR4 (lysophosphatidic acid receptor 4)
- ORAI3 (ORAI calcium release-activated calcium modulator 3)
- ANKZF1 (ankyrin repeat and zinc finger peptidyl tRNA hydrolase 1)
- MRPL41 (mitochondrial ribosomal protein L41)
- FAM53B (family with sequence similarity 53 member B)
- BRINP2 (BMP/retinoic acid inducible neural specific 2)
- SPRYD7 (SPRY domain containing 7)
- OR2F1 (olfactory receptor family 2 subfamily F member 1)
- SLC2A8 (solute carrier family 2 member 8)
- ACE (angiotensin I converting enzyme)
- FRMPD1 (FERM and PDZ domain containing 1)
- LOC100129503
- PRSS53 (serine protease 53)
- PROX1 (prospero homeobox 1)
- NPPB (natriuretic peptide B)
- DDX60 (DExD/H-box helicase 60)
- CYP4F11 (cytochrome P450 family 4 subfamily F member 11)
- SAYSD1 (SAYSVFN motif domain containing 1)
- LOC100131298
- ZNF428 (zinc finger protein 428)
- ANKRD2 (ankyrin repeat domain 2)
- CD68 (CD68 molecule)
- PRSS12 (serine protease 12)
- CHST11 (carbohydrate sulfotransferase 11)
- TDRD1 (tudor domain containing 1)
- RBM12B-AS1 (RBM12B antisense RNA 1)
- TNFRSF14 (TNF receptor superfamily member 14)
- IFT140 (intraflagellar transport 140)
- GABBR1 (gamma-aminobutyric acid type B receptor subunit 1)
- TBKBP1 (TBK1 binding protein 1)
- PBOV1 (prostate and breast cancer overexpressed 1)

Gene set: colistin-4212
